Gene list: chlorpromazine-6176
Species: Homo sapiens
Database: Enrichr library Old CMAP
Set type: genes differentially expressed after treatment with a drug or compound
Resource: http://www.broadinstitute.org/cmap/

Up-regulated or higher (100):
- SEPTIN11
- SEPTIN8
- AHI1 (Abelson helper integration site 1)
- ALDH5A1 (aldehyde dehydrogenase 5 family member A1)
- ATP2B4 (ATPase plasma membrane Ca2+ transporting 4)
- B3GNT4 (UDP-GlcNAc:betaGal beta-1,3-N-acetylglucosaminyltransferase 4)
- BIN1 (bridging integrator 1)
- BMP8A (bone morphogenetic protein 8a)
- CACNB1 (calcium voltage-gated channel auxiliary subunit beta 1)
- CACNB3 (calcium voltage-gated channel auxiliary subunit beta 3)
- CASP10 (caspase 10)
- CASQ1 (calsequestrin 1)
- CCL13 (C-C motif chemokine ligand 13)
- CCL8 (C-C motif chemokine ligand 8)
- CD300A (CD300a molecule)
- CD68 (CD68 molecule)
- CDH6 (cadherin 6)
- CELSR1 (cadherin EGF LAG seven-pass G-type receptor 1)
- CEMP1 (cementum protein 1)
- CHST7 (carbohydrate sulfotransferase 7)
- CNTNAP1 (contactin associated protein 1)
- COL10A1 (collagen type X alpha 1 chain)
- COL1A1 (collagen type I alpha 1 chain)
- COL3A1 (collagen type III alpha 1 chain)
- COL4A3 (collagen type IV alpha 3 chain)
- COLEC11 (collectin subfamily member 11)
- CREB3L1 (cAMP responsive element binding protein 3 like 1)
- CRHR2 (corticotropin releasing hormone receptor 2)
- CTDSPL (CTD small phosphatase like)
- CTSF (cathepsin F)
- DNAH7 (dynein axonemal heavy chain 7)
- DNAJC16 (DnaJ heat shock protein family (Hsp40) member C16)
- DRD2 (dopamine receptor D2)
- EGR4 (early growth response 4)
- ESR1 (estrogen receptor 1)
- FBXO40 (F-box protein 40)
- FGD1 (FYVE, RhoGEF and PH domain containing 1)
- FGFR1 (fibroblast growth factor receptor 1)
- FLJ11292
- FLNC (filamin C)
- GAS2 (growth arrest specific 2)
- GPR153 (G protein-coupled receptor 153)
- HRH4 (histamine receptor H4)
- HSD17B1 (hydroxysteroid 17-beta dehydrogenase 1)
- IFNA14 (interferon alpha 14)
- IGF2BP2 (insulin like growth factor 2 mRNA binding protein 2)
- IL22 (interleukin 22)
- INPP5J (inositol polyphosphate-5-phosphatase J)
- KPLCE (KPRP N-terminal and LCE C-terminal like protein)
- KRT81 (keratin 81)
- LAMB4 (laminin subunit beta 4)
- LTA (lymphotoxin alpha)
- MAN1A2 (mannosidase alpha class 1A member 2)
- MAP2K6 (mitogen-activated protein kinase kinase 6)
- MC1R (melanocortin 1 receptor)
- MERTK (MER proto-oncogene, tyrosine kinase)
- MOB3B (MOB kinase activator 3B)
- MUC8 (mucin 8)
- NPY2R (neuropeptide Y receptor Y2)
- NTNG1 (netrin G1)
- NUP188 (nucleoporin 188)
- PALLD (palladin, cytoskeletal associated protein)
- PAPPA (pappalysin 1)
- PDCD1 (programmed cell death 1)
- PER3 (period circadian regulator 3)
- PKIG (cAMP-dependent protein kinase inhibitor gamma)
- PLCH1 (phospholipase C eta 1)
- PLD1 (phospholipase D1)
- PROC (protein C, inactivator of coagulation factors Va and VIIIa)
- PTGDR2 (prostaglandin D2 receptor 2)
- PTGIS (prostaglandin I2 synthase)
- RBP3 (retinol binding protein 3)
- RDH5 (retinol dehydrogenase 5)
- RPS6KA6 (ribosomal protein S6 kinase A6)
- RRAS2 (RAS related 2)
- RSPH14 (radial spoke head 14 homolog)
- SETBP1 (SET binding protein 1)
- SEZ6L (seizure related 6 homolog like)
- SH3BGR (SH3 domain binding glutamate rich protein)
- SLC1A7 (solute carrier family 1 member 7)
- SNX29 (sorting nexin 29)
- SORBS2 (sorbin and SH3 domain containing 2)
- SP110 (SP110 nuclear body protein)
- STAB1 (stabilin 1)
- STX2 (syntaxin 2)
- SVEP1 (sushi, von Willebrand factor type A, EGF and pentraxin domain containing 1)
- TAL1 (TAL bHLH transcription factor 1, erythroid differentiation factor)
- TM4SF20 (transmembrane 4 L six family member 20)
- TMEM94 (transmembrane protein 94)
- TMSB4Y (thymosin beta 4 Y-linked)
- TRIM3 (tripartite motif containing 3)
- TUBB2B (tubulin beta 2B class IIb)
- USP46 (ubiquitin specific peptidase 46)
- VCX2 (variable charge X-linked 2)
- VEZT (vezatin, adherens junctions transmembrane protein)
- YIPF2 (Yip1 domain family member 2)
- ZNF205-AS1 (ZNF205 antisense RNA 1)
- ZNF41 (zinc finger protein 41)
- ZNF444 (zinc finger protein 444)
- ZNF93 (zinc finger protein 93)

Down-regulated or lower (100):
IGFBP4 CAPN5 RPS6KA4 POM121L2 ZNF137P METTL1 TESK1 ZNF322P1 SMPD2 CCT6B AMT CHMP6 EIF5A2 ALDH2 PPP1R3C COLQ GNB1L CD37 AMDHD2 ATG9A PRRG2 ZNF219 WDR62 CD82 FAM131A
MON1B PDE12 GNG4 NABP2 CDKN1A POLL TNFRSF10D FAAP24 NPFFR1 LOC157562 KLK5 GEMIN8 INF2 KIAA0319L IL11RA THRAP3 KCNMB1 PFN2 TMEM156 POMGNT1 C22orf46P ATG14 BIN3-IT1 SLC66A1 PHACTR4
EPHB6 NECTIN2 CD1C SETD1A RNF126P1 ATP6V0E2 IFIT2 ZNF250 SLC67A1 SLC3A1 RABL6 TSPAN13 RNF122 ZCWPW1 ST8SIA5 CTSD C2CD2 S1PR4 GPR35 PIK3R2 RPL23AP32 PLCB3 TRAPPC14 ALS2CL CHMP7
ARRB1 TTC23 VPS33A BLVRB ULK1 PKN1 TPBG SPATA20 ALG12 ACO1 USB1 CLCF1 MINDY3 XRCC3 AHDC1 LOC390998 CWF19L1 LAMB3 PTDSS2 POLM TOLLIP GLCE CPA4 MPZ XAB2
